Set: CPC006 PC3 24H-bms-754807-10.0
Species: Homo sapiens
Database: Enrichr library LINCS L1000 Chem Pert
Set type: genes differentially expressed after treatment with a drug or compound
Resource: https://clue.io/

Up-regulated or higher (56):
- EI24 (EI24 autophagy associated transmembrane protein)
- IGF2R (insulin like growth factor 2 receptor)
- RAD50 (RAD50 double strand break repair protein)
- DYNC1LI2 (dynein cytoplasmic 1 light intermediate chain 2)
- HDAC6 (histone deacetylase 6)
- GNG5 (G protein subunit gamma 5)
- PPARG (peroxisome proliferator activated receptor gamma)
- BRD3OS (BRD3 opposite strand)
- DYRK2 (dual specificity tyrosine phosphorylation regulated kinase 2)
- TP53 (tumor protein p53)
- APOE (apolipoprotein E)
- CD164 (CD164 molecule)
- DST (dystonin)
- HTR5A (5-hydroxytryptamine receptor 5A)
- INTS3 (integrator complex subunit 3)
- AMDHD2 (amidohydrolase domain containing 2)
- STAMBP (STAM binding protein)
- CASP10 (caspase 10)
- JAG2 (jagged canonical Notch ligand 2)
- CCND2 (cyclin D2)
- NOS3 (nitric oxide synthase 3)
- DUSP22 (dual specificity phosphatase 22)
- CSNK2A1 (casein kinase 2 alpha 1)
- PNP (purine nucleoside phosphorylase)
- CAPN6 (calpain 6)
- CEP76 (centrosomal protein 76)
- ATF1 (activating transcription factor 1)
- ARID4B (AT-rich interaction domain 4B)
- ACTL7A (actin like 7A)
- CYP2R1 (cytochrome P450 family 2 subfamily R member 1)
- UGDH (UDP-glucose 6-dehydrogenase)
- RELB (RELB proto-oncogene, NF-kB subunit)
- ODR4 (odr-4 GPCR localization factor homolog)
- ADH5 (alcohol dehydrogenase 5 (class III), chi polypeptide)
- CCND1 (cyclin D1)
- SPAG7 (sperm associated antigen 7)
- TAPBPL (TAP binding protein like)
- CD63 (CD63 molecule)
- GRM4 (glutamate metabotropic receptor 4)
- BCL7C (BAF chromatin remodeling complex subunit BCL7C)
- CPD (carboxypeptidase D)
- CA4 (carbonic anhydrase 4)
- AQP1 (aquaporin 1 (Colton blood group))
- ZNF148 (zinc finger protein 148)
- SMARCA4 (SWI/SNF related BAF chromatin remodeling complex subunit ATPase 4)
- EDEM2 (ER degradation enhancing alpha-mannosidase like protein 2)
- HNRNPH3 (heterogeneous nuclear ribonucleoprotein H3)
- ASF1B (anti-silencing function 1B histone chaperone)
- BHLHE40 (basic helix-loop-helix family member e40)
- CTNNAL1 (catenin alpha like 1)
- CALM1 (calmodulin 1)
- ABHD2 (abhydrolase domain containing 2, acylglycerol lipase)
- TAF1A (TATA-box binding protein associated factor, RNA polymerase I subunit A)
- JPT2 (Jupiter microtubule associated homolog 2)
- P4HA2 (prolyl 4-hydroxylase subunit alpha 2)
- BBIP1 (BBSome interacting protein 1)

Down-regulated or lower (21):
ALOX12, GP9, USP7, ALOX12B, TRIM2, SLC37A4, EED, ARFIP1, CAPRIN2, SLC5A6, GPX7, FOLH1, CHRNA4, H2AC6, GUCY1A2, NENF, ASTN1, CDC6, TRAM2, ARL1, CDC16
